Gene set: CRCGN011_HEPG2_24H:I08
Species: Homo sapiens
Database: Harmonizome dataset Carcinogenome Chemical Perturbation Carcinogenicity Signatures
Description: ITE 10.48 um perturbation at 24 h in HEPG2 (Carcinogenome)
Set type: small molecule perturbation
Association: gene-small molecule perturbation associations by differential expression of gene following small molecule perturbation
Measurement: gene expression by L1000 assay

Increased expression (61):
- AURKB (aurora kinase B)
- PLS1 (plastin 1)
- PPARG (peroxisome proliferator activated receptor gamma)
- SLC27A3 (solute carrier family 27 member 3)
- NMU (neuromedin U)
- SQOR (sulfide quinone oxidoreductase)
- PTGS2 (prostaglandin-endoperoxide synthase 2)
- TLR4 (toll like receptor 4)
- PMM2 (phosphomannomutase 2)
- CDC45 (cell division cycle 45)
- RAB11FIP2 (RAB11 family interacting protein 2)
- MVP (major vault protein)
- VAT1 (vesicle amine transport 1)
- NUDT9 (nudix hydrolase 9)
- STIMATE (STIM activating enhancer)
- MAPKAPK5 (MAPK activated protein kinase 5)
- STAP2 (signal transducing adaptor family member 2)
- SHB (SH2 domain containing adaptor protein B)
- TESK1 (testis associated actin remodelling kinase 1)
- ETS1 (ETS proto-oncogene 1, transcription factor)
- GATA3 (GATA binding protein 3)
- PIH1D1 (PIH1 domain containing 1)
- DYNLT3 (dynein light chain Tctex-type 3)
- RNF167 (ring finger protein 167)
- VGLL4 (vestigial like family member 4)
- NENF (neudesin neurotrophic factor)
- TNFRSF21 (TNF receptor superfamily member 21)
- KIFBP (kinesin family binding protein)
- SCML1 (Scm polycomb group protein like 1)
- EPHA3 (EPH receptor A3)
- CGRRF1 (cell growth regulator with ring finger domain 1)
- PLA2G4A (phospholipase A2 group IVA)
- MOCS2 (molybdenum cofactor synthesis 2)
- SCRN1 (secernin 1)
- PHKA1 (phosphorylase kinase regulatory subunit alpha 1)
- MMP2 (matrix metallopeptidase 2)
- JADE2 (jade family PHD finger 2)
- FPGS (folylpolyglutamate synthase)
- RAI14 (retinoic acid induced 14)
- ERVMER34-1 (endogenous retrovirus group MER34 member 1, envelope)
- CBR1 (carbonyl reductase 1)
- EPS8 (EGFR pathway substrate 8, signaling adaptor)
- TNFSF15 (TNF superfamily member 15)
- DKK2 (dickkopf Wnt signaling pathway inhibitor 2)
- PTK2 (protein tyrosine kinase 2)
- MGAT4A (alpha-1,3-mannosyl-glycoprotein 4-beta-N-acetylglucosaminyltransferase A)
- SLC12A7 (solute carrier family 12 member 7)
- EDN3 (endothelin 3)
- ADH5 (alcohol dehydrogenase 5 (class III), chi polypeptide)
- DKK1 (dickkopf Wnt signaling pathway inhibitor 1)
- IL1B (interleukin 1 beta)
- SNAP29 (synaptosome associated protein 29)
- DNAJA3 (DnaJ heat shock protein family (Hsp40) member A3)
- PGCKA1 (PDCD10 and GCKIII kinases associated 1)
- EIF2B2 (eukaryotic translation initiation factor 2B subunit beta)
- SBSPON (somatomedin B and thrombospondin type 1 domain containing)
- ATP6V1E1 (ATPase H+ transporting V1 subunit E1)
- CEMIP2 (cell migration inducing hyaluronidase 2)
- AICDA (activation induced cytidine deaminase)
- ZNF362 (zinc finger protein 362)
- CNPY3 (canopy FGF signaling regulator 3)

Decreased expression (47):
ARFIP2 FASTKD5 CNDP2 IARS2 CHMP4B TSEN2 TLCD3A KDM3A DDIT4 ST6GALNAC2 LOC124907782 IFRD2 PCNA HEATR1 UBE2C NR2F6 YTHDF1 PSRC1 CEBPA PHF21A KIF14 DHRS7 SPAG4 TCERG1 RPS5
XPO7 RPS6KC1 FOXJ1 HBQ1 MTA1 WASHC4 PLK1 WDR7 MAP4K4 TRAP1 GATA1 SOAT2 AEN ANAPC1 UPF2 ZNF274 WEE1 HLA-DMA HMGCS1 NOLC1 PMP2 SLC35F2
